Organism: Mus musculus
Source: Enrichr library Disease Perturbations from GEO
Set type: genes differentially expressed in disease samples or models against controls
Resource: http://www.ncbi.nlm.nih.gov/geo/

Up-regulated or higher (270):
1200016E24RIK, Aadat, Abcc4, Abhd1, Acadm, Acss2, Actb, Actg1, Acy3, Ahcy, Akr1c21, Akr7a5, Alas1, Aldh1l1, Aldh2, Amacr, Apom, Atp4a, Babam1, Bicc1, Blvra, Btg2, C1qbp, C2, Ca3,
Ca4, Calb1, Calm2, Calml4, Ccdc142, Ccdc198, Cd74, Cd9, Cdh16, Cdk5rap1, Cdr2, Cebpb, Ces1f, Cideb, Clcn3, Clcnkb, Cldn10, Clu, Cluh, Cmbl, Cmip, Cndp1, Cnih1, Col4a1, Col4a3,
Col4a4, Copz1, Cptp, Crym, Csf1r, Csrp2, Cyb5a, Cyc1, Cyp2j13, Cyp4b1, Ddah1, Ddit4, Defb29, Depdc1b, Dgcr2, Dnajc12, Dnase1, Dusp1, Dynlt1a, Egf, Egr1, Eno1b, Enpep, Erp29, Errfi1,
Ethe1, Fam151a, Fat1, Fbxl5, Fh1, Fhl1, Fos, Fxyd2, Gadd45g, Gdpd3, Gm10268, Gm10335, Gm3150, Gm5526, Gm6788, Gm8225, Gng5, Gpc4, Gstm5, H2-Aa, H2-Eb1, H2-T23, H3f3b, Haao, Hao2,
Hax1, Hba-a2, Hbb-b1, Hmgcs1, Hmgn1, Hnf1b, Hpf1, Hsd17b11, Hsd3b2, Hsd3b6, Hspa1b, Htra1, Idi1, Ier3, Igf1r, Igsf11, Inmt, Itgb6, Iyd, Jun, Jund, Kcnk5, Kl, Klk1b9, L2hgdh,
Lap3, Ldha, Ldhb, Ldhd, LOC100048552, LOC100503721, LOC100505088, Lpin1, Ly6a, Lypla2, Map7, Mat2a, Mdh2, Med28, Mep1a, Mep1b, Met, Mfap3l, Mfsd2a, Misp3, Morf4l1-ps1, Mrfap1, Mrps12, Msn, Msrb1,
Napsa, Ndrg1, Ndufa1, Nedd8, Nfkbia, Nipsnap1, Nr2f6, Nr4a1, Nt5e, Nuak2, Oaz1-ps, Ocel1, Pdzk1, Pebp1, Pecr, Pepd, Pfn1, Ggt1, Phyh, Pim3, Pipox, Pkm, Pllp, Pmpcb, Polr2k,
Polr3e, Prpf8, Cap1, Prxl2b, Pter, Pth1r, Tns1, Rack1, Rdh10, Rheb, Rhob, Rnaset2b, Zfp36, Rnf183, Rpgrip1, Rpl10a, Rpl15, Rpl17, Rpl17-ps10, Rpl19, Rpl23a, Rpl34, Rpl4, Rpl6, Rpl7a,
Rpl8, Rpl9, Rplp1, Rplp2, Rps18-ps6, Rps29, Rps3a1, Rps5, Rps6-ps4, Rras2, Sardh, Sdc4, Sdhc, Sec23b, Selenbp1, Sema3g, Sephs2, Serpinf2, Spp1, Slc10a2, Slc16a2, Slc17a3, Slc1a1, Slc22a22, Slc3a1,
Slc44a4, Slc47a1, Slc51a, Slc5a8, Slc6a13, Slc6a18, Slc7a13, Spcs3, Spint2, Sqle, Stk25, Sult1c2, Sumo3, Susd2, Tacc2, Me1, Them7, Tmem176a, Tmem176b, Tmem229a, Tmem254, Tmem267, Tmem52b, Tmem87a, Tmigd1,
Tmsb4x, Tnfrsf21, Trabd2b, Treh, Tsc22d1, Tstd2, Ttc36, Txn2, Ubc, Uba52, Ubiad1, Ugt1a10, Ugt2b37, Ugt3a1, Ugt3a2, Umod, Vdac2, Vps8, Wfdc2, Ypel3

Down-regulated or lower (330):
2310022B05Rik, 2310030G06Rik, Aadac, Aass, Abca13, Abcd3, Abhd17c, Abhd3, Acaa1b, Acaa2, Acad11, Acadl, Acadvl, Acat1, Acot1, Acot12, Acot3, Acox1, Acsl1, Acsm1, Acsm2, Acsm3, Acss1, Adam9, Adtrp,
Aga, AI314604, Akr1a1, Aldh3a2, Aldh6a1, Aldh9a1, Aldob, Alpl, Aph1c, Aprt, Aqp1, Aqp2, Aqp3, Arhgdia, Arl6ip1, Arsb, Asl, Aspa, Ass1, Atox1, Atp5mk, Atp5pb, Atp6v0b, Atp6v1g1, B3galnt1,
BC089597, BC094435, Bex4, Bhlhe40, Bkgd, Blvrb, Bnip3, C1qtnf12, Ca14, Cat, Ccl28, Ccnd1, Cda, Cebpa, Ces1g, Ces2c, Cgref1, Chchd10, Chchd2, Chd3, Chpt1, Clcn5, Clec2h, Cltrn, Cndp2,
Col27a1, Comt, Cotl1, Cox5a, Cox7a2, Cpe, Cpox, Cpt1a, Cpt2, Creg1, Crot, Cryz, Ctsl, Cyba, Cyfip2, Cyp24a1, Cyp2a5, Cyp2d12, Cyp2d26, Cyp2d9, Cyp4a12a, Cyp4a14, Cyp4a31, Dbi, Dbp,
Decr1, Decr2, Defb1, Degs1, Dgat2, Dhrs4, Dhtkd1, Dnajb11, Dnajb9, Dpp7, Dynll2, Eci1, Eef1b2, Ehhadh, Emc2, Enpp2, Etfb, F13b, Fcgrt, Fnbp1l, Folr1, Ftl1, Ftl2-ps, Fut9, G0s2,
G6pc1, Galc, Gas2, Gas5, Gas6, Gatm, Gc, Gclc, Ghitm, Gjb2, Gldc, Glo1, Glrx, Glud1, Glyat, Gm2710, Gm2a, Gm6402, Got1, Grina, Grn, Gsta1, Gsta2, Gstt2, H2bc13,
H2bc4, Hadha, Hagh, Hexa, Higd1c, Hmgcs2, Hmox1, Hpd, Hsd11b1, Hsd17b12, Hsd17b4, Hsd3b4, Hsdl2, Dap, Ifi27, Igfbp3, Igfbp4, Igh-VJ558, Igkv6-23, Jchain, Keg1, Mpp1, Lamp1, Lgals1, Lgmn,
Lims2, Lipa, Lipo1, Lmtk2, LOC100504949, LOC630855, Lpl, Lsm4, Maf, Malat1, Manba, Manf, Mat2b, Mccc1, Mdk, Mfsd1, Mgll, Mgst1, Mgst3, Mir692-1, Mogat2, Mpc1, Mrpl20, Mrpl32, Psap,
Nadk, Nat8, Nat8f2, Nat8f5, Ndufa12, Ndufb4, Ndufb6, Ndufb9, Ndufs2, Ndufs5, Nepn, Nme2, Nnt, Nox4, Npl, Npm1, Oat, Oplah, Id3, Oxct1, Pam, Park7, Pcbd1, Pck1, Pcx,
Pdha1, Pgpep1, Pgrmc1, Picalm, Plin2, Pm20d1, Ppa2, Ppara, Ppp2r3a, Prdx2, Prnp, Prodh, Prom1, Prss8, Psat1, Psma4, Psmb7, Psmd6, Ptprf, Pttg1, Pxmp4, Pzp2, Rab1b, Rabac1, Rbpms2,
Ren1, Retreg1, Retsat, Rida, Rnase4, Rnf128, Rnf145, Rnf167, Rnf187, Rsrp1, S100a11, Saraf, Sars1, Sbk1, Scpep1, Serinc3, Slc12a3, Slc13a1, Slc13a2, Slc18a1, Slc22a12, Slc22a23, Slc22a5, Slc22a8, Slc25a10,
Slc25a20, Slc25a4, Slc25a5, Slc2a2, Slc34a3, Slc37a4, Slc3a2, Slc4a4, Slc6a19, Slc6a8, Slc7a7, Slc7a9, Slco3a1, Smpdl3a, Acat2, Sord, Spink1, Spp2, Sqor, Ssr3, St6galnac2, Stard10, Suclg1, Sult1d1, Suox,
Tceal8, Thnsl2, Timd2, Tinag, Tm9sf2, Tmed6, Tmem106a, Tmem126a, Tmem174, Tmem256, Tmem37, Tmem70, Tmt1a, Tmt1a2, Tmt1a3, Tmt1b, Tnfaip8, Trim17, Tspan3, Tst, Tstd1, Ttr, Ubb-ps, Ugt2b34, Uqcr10,
Uqcrc2, Vnn1, Vps35, Xbp1, Xpnpep1

Set: Nephrolithiasis C0392525 mouse GSE10162 sample 187
Study: GSE10162
